Set: CPD001 MCF7 6H-diethylcarbamazine citrate-10.0
Species: Homo sapiens
Database: Enrichr library LINCS L1000 Chem Pert
Set type: genes differentially expressed after treatment with a drug or compound
Resource: https://clue.io/

Up-regulated or higher (22):
CEP85, HLTF, DIMT1, DDX60, ATXN7L1, FAM149B1, CSNK1A1, RAD54L2, FGFR2, CD55, CAPRIN1, AFF1, SPR, ASIC2, ALX3, ARPP19, DYNLL1, OPLAH, TMEM267, NALF2, ESRRA, DHRS2

Down-regulated or lower (20):
- ZNF407 (zinc finger protein 407)
- PPP6R1 (protein phosphatase 6 regulatory subunit 1)
- ITIH3 (inter-alpha-trypsin inhibitor heavy chain 3)
- TG (thyroglobulin)
- DSN1 (DSN1 component of MIS12 kinetochore complex)
- PRAMEF11 (PRAME family member 11)
- TM4SF1 (transmembrane 4 L six family member 1)
- PSMB5 (proteasome 20S subunit beta 5)
- NOX4 (NADPH oxidase 4)
- PRAMEF12 (PRAME family member 12)
- EPS8 (EGFR pathway substrate 8, signaling adaptor)
- FZD1 (frizzled class receptor 1)
- MTCL1 (microtubule crosslinking factor 1)
- PRPF18 (pre-mRNA processing factor 18)
- KIAA0319L (KIAA0319 like)
- CARD8 (caspase recruitment domain family member 8)
- ECPAS (Ecm29 proteasome adaptor and scaffold)
- CALU (calumenin)
- COPS8 (COP9 signalosome subunit 8)
- MEIS3P1 (Meis homeobox 3 pseudogene 1)
